RPL27A
Homo sapiens, CM4AI KOLF21J CRISPRi Gene Perturbation Atlas, Harmonizome

Up-regulated genes (365):
A2M, AARD, ABCB1, ABHD13, ABI3, ABTB1, ACVR1C, ADAM20, ADAMTSL2, ADAP2, AFMID, AJAP1, AKR1D1, ALDH3B2, AMDHD1, AMIGO1, AMPD1, ANKFN1, ANKRD22, ANKRD44, ANO1, ARID5A, ARMC5, ART4, ASIC4,
ATAD3C, ATP8B4, ATRIP, B3GALT2, BBS5, BCL2L10, BHLHE41, BMX, BTN3A2, C19orf38, C19orf67, C2, C20orf204, C22orf39, C2CD4D, C3orf18, C5orf63, CALCA, CALY, CAMK2N1, CAPSL, CATSPERT, CBX7, CCDC194, CCDC30,
CCDC73, CCDC87, CCL28, CD109, CD247, CD53, CDH18, CDH26, CDHR4, CEL, CELA3B, CERS3, CFAP141, CFD, CILK1, CIT, CLCN1, CLCN2, CLN3, CLVS1, CMKLR2, CNBD1, CNTD1, CNTN2, COG6,
COL24A1, COMT, COQ6, CPLANE2, CPLX2, CPO, CRB2, CRLF2, CRYAB, CRYBB3, CSDE1, CSMD3, CSPG4, CSRNP1, CTXND1, CUBN, CUL7, CYP26A1, DALRD3, DAPK1, DCAF10, DDAH2, DDX1, DDX43, DENND6B,
DNAH12, DNAI1, DOK3, DPF3, DRC10, DRD4, DUSP2, DYNLT2, DYNLT5, EBF4, EBLN2, ECE2, ECEL1, EDIL3, EML5, ENGASE, EPHA10, EQTN, ETFBKMT, EXO5, F11, FAAH, FAM186B, FAM89A, FANK1,
FBXO31, FGF23, FICD, FILIP1, FLI1, FSTL3, FXYD3, FYB2, FZD1, G6PC1, G6PC2, GABRA1, GABRR1, GFRA3, GGN, GH2, GJA3, GLI3, GNA15, GNG10, GNRH1, GPA33, GPR176, GPX2, GRPR,
GSTT2, GTF2F1, GUCD1, H2BC17, H3C10, H4C11, H4C2, H4C9, HAPSTR1, HAS3, HBA2, HEPHL1, HLA-G, HMGCLL1, HNF1B, HRC, HTR1E, IGSF5, IL4I1, IMPG2, INHA, INPP5J, IRAG1, IRX1, ITPRID1,
ITPRIPL1, KCNAB3, KCNH4, KCTD11, KCTD18, KCTD19, KIF12, KIF3A, KLF10, KLF5, KLHDC8A, KLHL10, KLHL12, KLK8, KRT80, LARP4B, LAT2, LCMT2, LCP2, LGALS7B, LIPH, LIX1L, LORICRIN, LPIN3, LRRTM2,
LY96, LYG2, MAGEA4, MAN2A2, MAP10, MARCOL, MDGA1, MEDAG, MEIS1, MFF, MPST, MPZL2, MRPL4, MSL3, NAA80, NECAP2, NLRC5, NOTO, NPIPB2, NT5C1B, NUTM2G, OAF, ODAD1, OR1F1, OVCH2,
P2RY13, PADI2, PAX5, PCDHA1, PCDHA7, PCDHB15, PCDHB3, PCDHGA11, PCDHGA2, PCMTD1, PCSK1, PDE1B, PDYN, PDZK1, PHETA2, PJVK, PLPP6, PLSCR2, PLSCR5, PM20D1, POLR2J3, PP2D1, PPP1R3A, PRH1-TAS2R14, PROK2,
PRRT1, PTPRB, PYY, QRICH2, RAB3IP, RAB40B, RAI2, RASD1, RASGRF1, RGS22, RLBP1, RNF207, RNH1, RP1L1, RPGR, RPGRIP1, RUFY4, RWDD3, SAMD11, SAPCD1, SAXO4, SCD5, SCNN1D, SCUBE1, SCUBE2,
SEPTIN6, SERF1B, SERGEF, SH3RF3, SHBG, SHISA3, SIAE, SIRT2, SLC12A1, SLC1A5, SLC25A14, SLC25A53, SLC6A11, SMG1, SMIM38, SMIM45, SMOX, SMPD3, SOCS6, SOX15, SOX7, SPATC1, SPINK2, SPINK6, SPINK8,
SPMIP2, SPN, STAC3, STARD8, STING1, STIP1, SUSD2, SV2B, SYBU, TAF9B, TCIRG1, TDRD1, TFB1M, TFPI, TFPI2, TGFB3, TGM2, THRA, THSD8, TIAM1, TMEM229B, TMEM233, TMEM47, TMEM74, TMEM79,
TMEM82, TMPRSS11D, TNFRSF19, TOR4A, TP63, TRADD, TRAM1L1, TRANK1, TRIM21, TRIM45, TRPA1, TRPV5, UBE2E1, UBE2QL1, UNC80, UPK1B, VDR, VENTX, VSTM2B, VWA3B, WDR59, WDR93, WFDC1, WLS, WNT3A,
XKR9, YPEL2, ZBBX, ZDHHC11B, ZFP41, ZNF112, ZNF17, ZNF233, ZNF284, ZNF319, ZNF469, ZNF536, ZNF750, ZNF853, ZNF879
